Gene set: AADACL2
Species: Homo sapiens
Database: Harmonizome dataset LINCS L1000 CMAP CRISPR Knockout Consensus Signatures
Description: arylacetamide deacetylase like 2 (NCBI Entrez Gene Database, 344752)
Link: https://ncbi.nlm.nih.gov/gene/344752
Set type: gene perturbation
Association: gene-gene associations by differential expression of gene A following perturbation of gene B
Measurement: gene expression by L1000 assay

Increased expression (250):
SIRT3, H2AC6, XIC, RGCC, SCRG1, KRT5, ADM, AKR1B10, PI3, SERPINB5, AGT, CA2, KRT6B, KRT6A, KRT15, IFITM1, KRT13, SLPI, LTF, SERPINA3, SLC4A1, KRT14, TM4SF1, IFIT1, CX3CL1,
F3, KRT16, CXCL8, ITGA6, AQP1, FCGBP, SORD, MT1X, CEACAM5, LEF1, NTRK2, ABLIM1, RBM34, IGFBP2, SPRR1B, IL1RN, TRIM29, ADI1, HBD, GNAS, XK, ALDH5A1, XPO7, S100A7, GABRP,
IFI44L, CSRP2, GPM6B, AQP3, GPATCH8, CHI3L1, IFI27, RCAN1, PITX1, IFITM3, S100A8, ISG20, PTCH1, H2BC5, TNFSF10, EIF2S3, A2M, POU4F1, SLC6A14, KRT17, GJA1, PHF11, SPRR3, ALAS2, ZIC1,
MSX1, IKBKE, NIBAN1, TBXA2R, SPARCL1, SPRR1A, ALOX5AP, HLA-B, PMP2, SERPINB1, TICAM1, JCHAIN, MXI1, MT1E, PGGHG, GATM, AOC1, MT1G, AHSP, SOX9, MX1, ASNS, CHPT1, MT1HL1, IFITM2,
CSRP3, MT1F, CHI3L2, SERPINA5, MMP12, PRAME, NES, ID3, MT1H, COG2, SLC2A1, S100B, PALLD, SLC2A5, USP18, MAGEA3, PTPRZ1, S100A9, IGFBP5, FGFBP1, LYPD3, ABCG2, ACTB, SERPINB4, IFIT3,
C3, PRDX2, ATP6V0E2, SLC39A14, ZFP36L2, RHCG, TSPAN7, CD53, EPB42, SPRR2B, SATB2, TOMM20, KLK10, CLDND1, MT2A, LY6D, ARHGEF6, FOXG1, GPC3, S100A2, PLK1, BBOX1, CD177, BAALC, PCBP2,
RBM38, TARBP1, EMP1, SPRY4, HLTF, TUBB2A, SERPINB3, PLPP3, METRN, BPGM, PSMD10, ISG15, KRT1, DSG3, TBC1D31, FABP5, DAXX, NHERF1, DRC9, CYP1A1, CHMP5, KLK11, COL18A1, SERPINI1, IFI44,
C1S, OAS2, RSAD2, OLFM4, NUP37, FERMT1, PRSS21, FABP7, VSNL1, OAS1, LHFPL6, CLCA4, FGFR3, GLUL, GARRE1, MME, PLEKHJ1, PSAT1, LRRN3, MAGEA1, STC2, LGALS1, PHLDA1, RGS10, DDX60,
TMPRSS4, PEBP1, ANXA2P2, EDN3, CSGALNACT1, NAB1, SERPINE2, OAS3, DLST, TCEA1, SEPTIN6, LAMB3, NEFH, ABHD4, CD34, SPATS2L, HLA-F, SLC16A2, HLA-DRA, DEPP1, SLC35G2, ARAP2, E2F5, ANXA3, MYO1C,
COX5B, DUOX2, PKP1, ZYX, MBOAT2, ITM2C, CCN2, NDRG2, CAPNS1, AMDHD2, LRIG1, NT5E, CLCN3, VCL, TMPRSS11D, INHBB, FOXF2, PCOLCE2, LIMA1, SLC16A1, NRN1, KLK12, MAGEA12, FGF1, LCP1

Decreased expression (250):
CHP1 RPS4Y1 TLR4 DAPK1 TSPYL5 SCG5 NNMT THBS1 DEGS1 EREG WT1 AHR NFKBIE ALCAM AGR2 PLA1A SLC3A1 NVL PLXNC1 CTBP2 SYNE1 DMXL2 MLPH LDOC1 NUSAP1
ARHGAP29 SPINT2 GUCY1A1 IL1R1 ENC1 GPNMB TFPI2 ACSL1 KDM5D GCH1 DACH1 CCL19 MMP1 PMM2 CYP2B6 DCLK1 PBX1 KIAA0930 ANXA4 PRKACB MICAL2 RUFY3 LGALS2 FTH1 TMSB15A
TOX3 IRX5 RTN3 TFEC GNG11 MITF PTGIS CD36 CLEC2B NOTCH2NLA GASK1B BASP1 ALDH1A1 PTGS2 LAMP5 PDE4DIP NANOG CITED2 SLC39A8 RNASE1 RCAN2 SEC24D ASRGL1 COQ8A SNAP25
NXN SAMSN1 MAGED1 EPCAM TBC1D8 ARMCX1 PLAAT3 FADS1 SLC25A14 ENPP1 MCTP1 ADGRF5 HMGB3 MMP19 RBPMS GPR183 CEP15 ADGRG2 DLK1 DPYSL2 APOD MCOLN1 RAB3B HOMER3 ZNF329
PHTF2 GREM1 RNF144A CFP EMX2 TOB1 CALB1 ALDH3A2 RP2 ERBB4 GUCY1B1 PLXNB2 DNAJC3 UBE2D1 BSCL2 SIDT2 MBL2 DHCR24 SOCS5 THBS2 TUFT1 IRS2 HAUS3 CD4 QPCT
GGCT TDO2 ATP8A1 MAP7 PRUNE2 PDE10A TULP4 CCDC92 ADAM9 SUCO CREBL2 CLEC7A CRYM HYOU1 CILP TPSAB1 SAP30 ZNF432 ZNF217 F2RL1 GUSB PTK7 FXYD2 GALNT11 PRKCZ
P4HTM EIF3L CD1D PRKAR2B TCEAL9 ESRP2 CPB1 SLC27A3 SLC25A46 PGC TLCD3A BAD ABHD6 TBXAS1 MANSC1 ENO2 EOGT GSPT2 RAPSN HOXB6 ATP6V0D1 TRIM37 POGLUT2 APMAP GATA6
PBX3 TOR1A MB MGLL RNF19B PPP1R1A DNAJB14 TWIST1 WDR47 COMP AKR7A2 DUSP1 MAF ATP2B1 RHOBTB1 ATG2A REPS2 DDX3Y TOGARAM1 TBC1D30 NRGN DNAJB4 YTHDF1 SNX10 SAC3D1
ACKR4 TSPAN4 PTS KCNMA1 SEPHS2 NR2F2 KCNE4 BCHE ACSM3 MTMR6 GULP1 HEXB SOAT1 PDK4 AREG TSPYL4 ITPR3 SST PPP1R7 EIF1AY ANPEP SLC37A4 SRC NR1D2 SLCO4C1
FLRT2 ZNF331 DGKZ NR4A2 PDE4D CXCL9 SACS ST18 CD63 HMGCS1 PDGFRL STK25 CDH11 TES RABGAP1L FEN1 MGAT2 PLEKHM1 AMACR LSR SLIT2 INPP5A LRRC15 ZNF544 IDS
